Organism: Homo sapiens
Source: Harmonizome dataset NIBR DRUG-seq U2OS MoA Box Gene Expression Profiles
Set type: drug perturbation
Association: gene-drug perturbation associations by differential expression of gene following drug perturbation
Measurement: gene expression by RNA-seq

Increased expression (14):
RPS29, RPL38, RPS11, RPL36, MRPL14, CCT7, RPL37A, RPLP2, RPS21, FOXP1, BOLA2B, ROMO1, ATOX1, GSTP1

Decreased expression (6):
ARF6, GSTT2, YBX3, LRRC37B, UBE2J1, TLK1

Gene list: BC-63-DM76_0.1uM
Dose=0.1uM, Cgs 22745 (Novartis, 6439321)
Link: https://pubchem.ncbi.nlm.nih.gov/compound/6439321
